Gene list: SARS-dORF6_0Hour_23935999_GSE47962
Species: Homo sapiens
Database: Harmonizome dataset GEO Signatures of Differentially Expressed Genes for Viral Infections
Study: GSE47962
Link: http://www.ncbi.nlm.nih.gov/geo/query/acc.cgi?acc=GSE47962
Set type: virus perturbation
Association: gene-virus associations by differential expression of gene following viral infection
Measurement: gene expression by microarray

Increased expression (300):
PLEKHN1 TAF6 CEMIP2 DGCR8 MUC4 ZNF670 SPPL2B ANP32A-IT1 EXOC3 TRAF3 VHL SCRIB RHBDF2 FGD4 ZNF486 CRYZL1 ANKRD11 DNLZ XKR8 TBC1D24 AHSA2P SGPL1 LUC7L ZNF398 SYF2
ITGA2 GOLGA8A TOB2 SENP3 IFFO2 ZNF703 YTHDF2 PABPN1 PRKRIP1 FBXO31 MARVELD3 ITFG2 SMG1 EPS8L2 WDR37 DIDO1 DNAAF9 ZNF79 ZSWIM6 IKBKB RBM17 GOPC ARHGEF18 CTSC IL4R
ZNF625 LOC390705 STAG3L1 ATXN2L HSF1 LZTR1 UBE3A ZKSCAN1 PTRH1 CBX6 PXN FAM241B EPOP SRP19 MRPL33 PUSL1 TMX3 CDPF1 ARIH2 PACS2 MAPK8 CFAP65 C11ORF48 OGDH WASHC1
PRMT2IP ZNF526 COL16A1 SLFN5 ZNF799 VAMP8 UBE2B WFIKKN1 BEND5 GOLGA8T LRRC37A3 MIRLET7BHG DLG5 FCSK PSMA3-AS1 BTN2A1 GIP UBE2Z SP100 METTL21A MLXIP TRIM68 GLG1 FMR1 SELENOH
ARL8A MXD3 CHD7 IGFN1 KIDINS220 FARP1 CKLF PRKAB2 YWHAG MXRA7 B3GNT7 NIBAN2 ZDHHC24 GOLGA8F IKZF4 ZFYVE27 VPS18 POP7 YWHAB TRAM2 NSUN2 NOC2L CCDC149 LOC401320 EPPK1
ESRRA TTLL11 TMEM86B ANKRD23 LINC00623 SUGP2 GPR153 GGA2 RBM25 ACVR2B PIGQ VEZF1 GON4L SMA4 ZC3H13 ZNF92 AFG3L1P SMARCA5 VASH1 MACIR ZNF273 MGC10814 PAWR TMEM89 PABPC1L
ARHGEF40 ANKRD50 DLAT NCOA6 ABCD4 HCG18 AARS2 EVL ADAMTS14 NF2 MUS81 DEXI ISL1 PBLD NR2F2 AOC3 RNASEH2B SLC35E2A IGBP1 PKD1 COPS9 PRKX PRAF2 ORAI1 TNFSF15
ZMYM5 TGOLN2 TSEN34 SDC3 EFNA5 DELE1 PDXDC2P-NPIPB14P ACOT9 OCIAD2 LOC441666 BTBD7 GOLGA2 SLC25A37 LOC100506031 DDR1 CYP1B1 CSNK1G2 ITPRIPL2 BCAR1 OGA TRIM44 NDUFB2 MTMR9LP FNBP1L KCNC3
RP9 PATZ1 PDE4A PIN1P1 USPL1 GNPTAB LOC155060 HUWE1 RUNX1 ARID3B MED10 MST1P2 PCBP4 C21orf58 DSG2 GSE1 STAG3L2 YKT6 WDR6 SNAP47 NUAK2 HNRNPM RSRC2 ARFGEF3 ZBED1
KDM5A LTBP3 CD24 LBX1 RDH14 LAPTM4A ZNF117 BCAP31 CYB5R3 MIR124-1HG MICALL2 ALPK1 KLRA1P ZNF48 ATG16L1 BSDC1 FAM156A FBXW5 ZBTB43 TSEN54 SRSF11 PKP2 EBLN2 UBOX5 SIDT2
ZNF692 ABCA10 GPR161 FAM215B LOC729737 GATAD1 KEAP1 ABR NBPF11 CAMKK2 LINC00265 WASHC2C OBSL1 ANKRD65 ILDR1 PELP1 GNB1 ITSN1 ATF6B PLEKHG2 LOC389906 ZNF135 CASKIN1 TARS2 PPCS
NCOR1 EIF2AK2 HTT APC2 PHAX FLJ22184 TRMT13 LRRC59 SCAMP4 NR3C1 SAP30L CLTA LOC100190986 TNFRSF14 TRAF6 MARVELD2 ADTRP INPP5E ZNF429 ZNF708 RENBP GOLGA6L9 SMG1P1 BCL2A1 PIK3R3

Decreased expression (300):
HNRNPK, PRR5-ARHGAP8, SDE2, PRR13, ANAPC1, STT3A, DDT, TIMM23, CSKMT, ITPKC, GCA, RUMY4, TXN2, UTP18, TXNDC11, FARSA, CASP1, MLST8, FARSB, HECTD2, SUV39H1, PSMC6, BID, SUV39H2, CLYBL,
EXOSC1, UROD, ESD, SFT2D1, FH, ACSL3, ZFAND1, QRSL1, TMX1, GSTO2, NSMCE2, HIKESHI, NUP160, MRPL3, SUPT4H1, PTDSS1, PMPCA, SS18L2, C8orf33, ZNF32, ABHD5, GTF2H3, ALKBH6, NHP2, HEXA,
NGLY1, KIF18A, OXSM, FAHD2A, SETD9, TAPBPL, NFYC, ANTXR1, HRAS, CDC42SE2, DSG3, CCNH, JMJD4, RACK1, ARMC10, PWP1, FLRT3, RARS2, MZT1, MED27, COMMD4, DRG1, INSIG2, RPS28, ISOC2,
ORC2, TIMM50, KNTC1, ZSWIM1, VRK1, PPP4R3B, PXMP4, RPL35, NUP133, SELENOO, PRMT6, ORC5, PCCB, KRR1, SLX9, MRPL10, DNAJC19, GFOD3P, NUP98, EIF2S2, TMEM177, SLC35B4, GSTZ1, SLC25A26, ENOPH1,
RLIG1, SNX1, MREG, PSMG2, SPEN-AS1, ELP2, ESCO1, PIGS, SNU13, RPLP0, SNRPD2, NBR2, RPSA, ZNF454, PPAT, CCNL1, ZSCAN20, CMC4, FKBPL, NPM3, CXADRP3, GLRX5, PEF1, ATP5MC1, CDC16,
UQCR10, TRIM27, OXA1L, MRPS16, ADISSP, PEX11B, NFIB, SRXN1, FAM162A, RBX1, WDR48, FEN1, H2AZ1, SMC4, H4C16, SEPHS1, PI4K2B, PTS, RAMAC, EIF3B, NCBP1, MTCH2, PLRG1, ACD, COPS4,
NCAPD3, POLR1H, FBXO3, USP19, TUG1, ARHGEF9, GLRX2, GOSR2, RPL10A, ACAD9, USP12, PSMD14, GNB1L, LOC401127, CASP5, SLX1A, RAN, BPIFA1, CRNKL1, ALDH3B2, SLC16A7, ARL1, FER, MAPRE1, THAP8,
ELMO3, RWDD2A, PIGK, TRMT11, PERP, NAA11, DOHH, CNPY2, WDR5, TAF9B, EMD, PXN-AS1, ANAPC7, RAD18, DCPH1, RPS5, SNUPN, POLR2J3, CISD1, BMPR1B, FBXO25, DHX9, ZFAND2A, PDCD2, DDX21,
PSMC3, PDHB, PPP4R4, LDHB, QARS, TYSND1, WDR12, MAP2K1, TIMM22, HPCA, AFG3L2, ELOVL6, RALY, RPL13, URGCP, USP46, TOE1, SLC4A4, MTREX, GRHPR, PARL, METTL8, CCDC43, ME2, RFESD,
EIF3L, PRELID3B, MTRF1L, ANKRA2, LRRC8D, PIP4P1, NUP155, PAAF1, MTHFD1, MRPL38, CHMP6, MED30, CBX3, GSTO1, XTBD1, TBCK, EIF3J, ZNF324, YIPF6, EXOSC9, CXADR, ULBP2, EMC2, METAP2, YJU2,
PTGR1, BUB3, RPS6P6, DERL1, KAT7, FIRRM, SPRING1, PGD, RPE, TMBIM6, WDR18, MIS18A, LIFR, NSFL1C, MPG, ADSL, OXLD1, BOD1, PSMD13, STK11, GALK1, ATP5F1C, ALDH16A1, CIAO2A, SMARCAD1,
NDUFA11, POLR1E, DNASE2, TRIM45, TMED3, SRFBP1, NDUFAF7, MRPS22, TTC27, INKA1, SHMT2, HSPA14, CMSS1, ADIPOR2, RPL37A, NMRAL2P, SDHAF3, PSEN1, IFNE, MFF, SCN9A, CLN6, BGLAP, SLED1, TEX30
